# GLI2

Organism: Homo sapiens
Source: Harmonizome dataset CM4AI KOLF21J CRISPRi Gene Perturbation Atlas
Set type: gene perturbation
Association: gene-gene perturbation associations by differential expression of gene A following perturbation of gene B
Measurement: gene expression by RNA-seq

GLI family zinc finger 2. This gene encodes a protein which belongs to the C2H2-type zinc finger protein subclass of the Gli family. Members of this subclass are characterized as transcription factors which bind DNA through zinc finger motifs. These motifs contain conserved H-C links. Gli family zinc finger proteins are mediators of Sonic hedgehog (Shh) signaling and they are implicated as potent oncogenes in the embryonal carcinoma cell. The protein encoded by this gene localizes to the cytoplasm and activates patched Drosophila homolog (PTCH) gene expression. It is also thought to play a role during embryogenesis. The encoded protein is associated with several phenotypes- Greig cephalopolysyndactyly syndrome, Pallister-Hall syndrome, preaxial polydactyly type IV, postaxial polydactyly types A1 and B. [provided by RefSeq, Jul 2008] (NCBI Entrez Gene Database, 2736)

Increased expression (212):
OSBPL7, TMPRSS11E, CSF1, MYL5, NME8, SLC5A5, PHYHIPL, CTAGE1, CACNA1F, ZNF285, DENND1C, JOSD2, DNAH8, SLC10A4, PDK4, CFAP73, EFCAB8, BATF, UCP3, TMEM100, MFAP5, SPINK1, PPBP, NCMAP, PGBDF,
PCDHB9, PON1, LHX1, DCAF4L1, TMEM176B, SHCBP1L, GPR20, ANKRD30B, FCGR3B, SLC10A6, NWD1, PRDM1, PSTPIP1, SHISA7, SPACA5, RPEL1, CPLX3, LGALS9, LRRIQ4, GLIS1, RGPD1, PTK6, SLC39A4, SLC23A3, ICAM2,
MINDY4B, SLC2A5, PROC, SPATC1, PRDM7, SDR16C5, WDR93, HAL, SAMD15, FKBP6, ST6GALNAC1, SEPTIN12, H2BW1, ALKAL1, TEKTIP1, FLACC1, SMIM41, PHF24, LINGO3, VCX3B, S100B, PRR18, OVGP1, GJA4, COL20A1,
CFAP74, MYBPHL, CATSPERD, SLC6A3, AKR7L, FAM43A, CIMIP4, C1QL2, SH3TC2, SLC45A2, PDE1B, IAPP, CDK3, S1PR1, CXCL16, SLC46A3, OLR1, NPFFR1, LMOD2, SLC6A12, CLEC4C, HUS1B, FIBIN, EVPLL, IL19,
TMEM61, TBC1D10C, TSLP, TCEA3, CT55, GRIN1, KCNA6, EDN2, CEBPA, EFCAB3, MAMDC4, P2RX1, PDZRN4, SFRP4, CYP2D6, MYLK4, TSPAN16, GPR150, RASA4, LAMB4, NPY2R, ZNF835, MOG, TCAP, PENK,
RELN, SIRPG, HK3, VSTM1, OCM, ITGB6, ANKRD53, GPR68, ART1, KCNK9, AHSG, COL12A1, PPP1R3A, TGM3, FOXP3, DNAJC22, BCAS1, CLCA1, SCN3B, TGM1, ZMYND10, GNG8, MPZL2, PRCD, GPR179,
C17orf78, CPZ, TMEM213, GALNT9, KRT17, OR4M2, CTNND2, GSG1, MLLT6, SCART1, ZNF324, STXBP5, TACC2, ADAM23, MOGS, ZC3H14, SYN1, ACTR10, RPL14, LYRM1, MROH1, RXRA, CDK1, TPST2, LIMCH1,
ZNF33A, CREB3L1, C1QL1, ODAD4, MYO1H, INHA, CNTD1, STYK1, C19orf12, MAK16, MYO1B, MRTO4, TXN, RPS21, ETNK2, SPATA6L, H2AC13, DCHS1, TMSB4X, ZSWIM1, PAK4, ALDH9A1, SEPTIN7, LIN52, NUDT5,
RPL13A, ATG5, AHCTF1, TMEM126B, PITHD1, GALNT17, HFE, ZNF791, ELOA, PRNP, PDPR, RPS9

Decreased expression (114):
OXSM USP27X PLK2 ECT2L SCUBE2 SPDYE21 CRYGB GABRA2 C22orf23 STAMBPL1 PDE1A FIZ1 FAT3 ZNF768 OMD CYSRT1 VSTM5 ADAMTS18 ACADL IL17C ANPEP PADI1 TSKS H4C6 SLC22A4
GPRASP3 UCMA SLC22A1 MEOX2 SP140 AP5S1 SLC46A1 BMP8B TGFB3 MPZ SLC8A3 BHMT CCDC159 EBF4 SLC7A9 NUTM2F COL9A2 SP140L SPTBN5 SF3B1 ZNF773 HEYL DACH1 EXOC2 ANKRD13B
RAB3A TMX1 CYP27A1 IFT80 SPATA13 AUP1 CDK11A SLIT2 TEX2 DCP1B AHCY ZNF230 ARHGEF6 TOR3A ITGA6 GCNT2 VPS11 ZNF552 LSM6 DDX24 ITGB1 ECSIT TNFRSF10C C1RL CADM1
AFF3 H2BC21 ZNF547 XKR5 DDAH1 MED9 SETD9 WASHC4 HTRA3 CHRNE SCX FOXO6 CR2 CEBPD ACE TTC39C RHOXF1 MICU2 MYO1D SLC45A3 RBL2 DUSP5 SDHB AARS1 TFR2
LRRC7 DNAJB14 ZNF630 BMP6 MARK3 UBE2V1 IGSF21 KEAP1 GLI3 RBM28 ITM2B PANX1 DNAJC16 REXO1
